# transfection with siRNA targeting metastasis suppressor MAPK14 GSE53668 mcf7:257

Organism: Homo sapiens
Source: Enrichr library MCF7 Perturbations from GEO
Set type: genes differentially expressed in MCF7 cells after a perturbation
Resource: http://www.ncbi.nlm.nih.gov/geo/

Up-regulated or higher (393):
AAMP ABRACL ACTL6A ADI1 ADIPOR1 AKR1C3 AKT1 AMZ2 AP3S1 ARF4 ARF5 ARPC1B ARPC2 ARPC3 ARPP19 ARRDC3 ATF4 ATOX1 ATP5F1B ATP5F1E ATP5MC1 ATP5MC3 ATP5ME ATP5MF ATP5MG
ATP5MJ ATP5MK ATP5PD ATP5PF ATP6AP1 ATP6V0B ATP6V0D1 ATP6V0E2 ATP6V1A ATP6V1F ATRAID ATXN7L3B B2M BAG3 BAMBI BCAS3 BEX3 BLOC1S4 BOD1 BTBD6 C12orf57 C12orf75 C15orf61 C1QBP CAPZA1
CAPZB CCNC CCNG1 CCNI CDIPT CEBPB CERS2 CHCHD1 CHCHD2 CHCHD3 CIAO2A CLDN3 CLDN7 CLIC1 CLIC3 CMC1 CMTR2 CNIH1 COMMD6 COX4I1 COX5A COX5B COX6A1 COX6B1 COX7A2
COX7A2L COX7B COX8A COXFA4 CRABP2 CSNK2B CSTA CUTA CYB561 CYC1 DCPH1 DCTN3 DCTPP1 DCXR DDB1 DKK1 DNAJC15 DOLPP1 DPM1 DSTN DYNLL1 EBAG9 ECHS1 EDF1 EEF1A2
EEF1B2 EEF1D EEF1G EEF2 EID1 EIF1AX ELOB ELOC ELOVL1 ENOPH1 ENSA EPCAM ERH ERP29 ETFA FAU FBP1 FIS1 FKBP9 FTH1P5 FTL GABARAP GATD3 GCSHP5 GDE1
GET1 GMFB GNB2 GNG10 GNG5 GOLPH3 GPI GPR27 GPX4 GSTM3 H1-2 H2AC19 H2AC6 H2BC12 H2BC12L H2BC5 H2BC6 HEBP2 HIKESHI HINT2 HLA-A HMGN3 HNRNPC HSD17B10 HSPA1A
ID2 ID3 IFITM3 IRF2BPL IRX3 ISCA2 ISCU ISG15 ISOC1 JTB KDELR2 KIAA1191 KLF10 KPNA2 KRT10 LAMTOR1 LAMTOR4 LAMTOR5 LAPTM4B LASP1 LDOC1 LGALS1 LINC00052 LMNB1 LOC100129361
LOC100506847 LOC728825 LSM5 LXN MAGED1 MDH2 MEST METRNL MGAT4B MICU2 MIF MKNK2 MMADHC MORF4 MPLKIP MRPL10 MRPL11 MRPL28 MRPL36 MRPL49 MRPL53 MRPL9 MRPS24 MRPS30 MT-CO3
MTCH1 MTCH2 MTX1 MZT2A MZT2B NAA38 NAA50 NACA4P NAXE NDUFA1 NDUFA13 NDUFA3 NDUFA6 NDUFA8 NDUFAB1 NDUFB1 NDUFB10 NDUFB11 NDUFB2 NDUFB4 NDUFB5 NDUFB6 NDUFC1 NDUFC2 NDUFS3
NDUFS8 NDUFV3 NEDD8 NELFCD NIPSNAP3A NOP53 NPTN NQO1 NRAS NTAQ1 NUDT19 OAZ1 ODC1 ORC6 OST4 OSTC PARD6B PARK7 PDZD11 PFDN4 PFDN5 PFN1 PFN2 PGAM1 PHB2
PHLDA2 PLK2 PNRC1 POLE3 POLR1D POLR2G POLR2H POLR2I POLR2J POLR2K POLR3GL PPA1 PPIB PPP1CA PPP1CC PRDX4 PRDX5 PRDX6 PRMT6 PRR13 PRR15L PSAP PSMB3 PSMB5 PSME1
PUF60 QARS QPRT RAB25 RABAC1 RAP2C RBX1 RHOC RNASEK RNF11 RNF114 RNPEP RPA3 RPL29 RPL36 RPL4 RPN1 RPS13 RPS14P3 RPS26 RPS8 RPS9 RRAGA RTN3 RXRA
S100A11 SAC3D1 SARAF SCAND1 SDF4 SEC11A SEC23A SEC23B SEC61B SEC61G SELENOS SEMA4C SF3B5 SLC25A32 SLC25A39 SLC25A6 SLC35A1 SMARCD2 SMG8 SMIM26 SNHG6 SNRNP25 SNRPB2 SNRPC SNX3
SOD1 SPCS1 SRI SRSF11 SSR2 SSR4 STARD7 STUB1 SUPT4H1 SYPL1 TAX1BP3 TBCA THOC7 TIMCC TM9SF2 TMA7 TMBIM4 TMEM126A TMEM14A TMEM14B TMEM14C TMEM167A TMEM183BP TMEM203 TMEM205
TMEM258 TMEM64 TMEM9 TMX1 TNFRSF12A TOMM5 TOMM7 TPD52 TPD52L2 TPI1 TRMT112 TSEN34 TSPYL1 TSPYL4 TSTD1 UBA2 UBE2A UBE2E3 UBE2S UBE2V1 UBP1 UQCR10 UQCR11 UQCRC1 UQCRFS1
UQCRH UQCRQ USP32 USP32P2 VAMP7 VAMP8 VKORC1 VPS25 VPS72 WDR82 XPOT YWHAG YWHAZ ZFAS1 ZNF217 ZNG1A ZNG1F ZNHIT1

Down-regulated or lower (207):
ACTG1, AGR2, AGR3, ALCAM, AMIGO2, ANLN, ANP32B, AREG, ASPM, BCAS2, BCLAF1, BOLA2, BPTF, BRIP1, BUB3, CALM2, CAV1, CCDC47, CCND1, CCT2, CCT6A, CCT8, CDK1, CEBPZ, CELSR2,
CFL1, CKS2, CLTC, COX6C, CSDE1, DCAF6, DDX1, DDX21, DEK, DHX15, DKC1, DNAJA1, DNTTIP2, DSP, DYNC1I2, DYNLT3, EEF1A1, EIF3A, EIF3D, EIF3E, EIF3H, EIF4A1, ELF1, ELOVL7, EMP2,
FEN1, GAPDH, GGCT, GLA, GNL3, H3-3B, H3P6, H4C3, HAT1, HIF1A, HINT1, HMGB1, HMGN1, HMGN2, HMMR, HNRNPA1L2, HNRNPA3, HNRNPAB, HSP90AA1, HSP90AB1, HSP90B1, HSPA5, HSPA8, HSPB1, HSPD1,
HSPH1, IARS1, IDI1, ILF2, ITGAV, KARS1, KIF20A, KIF5B, KRT18, KTN1, LDHA, LOXL1, LPCAT1, METAP1, MGP, MPHOSPH10, MT-ATP6, MT-CO1, MT-CO2, MT-ND2, MT-ND3, MT-ND4, MYL12A, MYL12B, MYO5C,
NACA, NAE1, NBPF11, NBPF14, NBPF9, NOP58, NPM1, NRCAM, NRIP1, NSA2, NUCKS1, NUP107, PABPC1, PAPSS2, PIGY, PIK3R1, PPIA, PRC1, PRSS23, PSMC1, PSMD14, PSMD6, PTMA, PTPRK, RAB1A,
RAB31, RAN, RARS1, RASEF, RASGRP1, RDX, RPF2, RPL12, RPL13AP6, RPL23A, RPL27, RPL30, RPL32, RPL34, RPL35, RPL36A, RPL37A, RPL39, RPL41, RPL6, RPL8, RPLP0, RPS12, RPS15, RPS15A,
RPS16, RPS18, RPS2, RPS20, RPS23, RPS24, RPS3A, RPS4X, RPS6, RPS6KB1, RPS7, RPSA, RRM2, S100A10, SEC13, SEMA3C, SERF2, SERPINA3, SET, SGK3, SH3BGRL, SHLD2, SLC25A5, SLC38A1, SLC38A2,
SLC39A6, SLIRP, SMC3, SMC4, SMIM14, SNHG1, SNRPD3, SRP9, SRSF2, SSB, SUMO2, SYTL2, SYTL5, TAX1BP1, TCEAL3, TFF1, THOC2, TMSB4X, TOP1, TOP2A, TPR, TPT1, TTC3, TUBA1B, TUBA1C,
TXNDC5, UBA52, UBC, UBE2T, UGDH, XRCC5, ZWILCH

Study: GSE53668
